# Regulation of Nonsense-mediated decay (NMD) in HCT 116

Organism: Homo sapiens
Source: BioGRID ORCS
Library: Brunello (human) (CRISPRn, knockout, Cas9)
Format: Pool, phenotype screen
Genes scored: 19112
Analysis: MaGeCK
Hit criterion: Score.2 (p-Value) < 0.001
Study: Zhu X (2020), PMID 32668236

A genome-wide CRISPR/Cas9 screen was carried out to identify new components or regulators of Nonsense-mediated decay (NMD) in human cells. The experiment involved expressing an enhanced green fluorescent protein (EGFP) reporter construct targeted for degradation by NMD.

Hits (128):
- CASC3 (CASC3 exon junction complex subunit): Log2FC 4.28
- LTO1 (LTO1 maturation factor of ABCE1): Log2FC 3.82
- YAE1 (YAE1 maturation factor of ABCE1): Log2FC 3.39
- ABCE1 (ATP binding cassette subfamily E member 1): Log2FC 3.11
- TAF6 (TATA-box binding protein associated factor 6): Log2FC 2.94
- SMG1 (SMG1 nonsense mediated mRNA decay associated PI3K related kinase): Log2FC 2.83
- SMG6 (SMG6 nonsense mediated mRNA decay factor): Log2FC 2.38
- NKAP (NFKB activating protein): Log2FC 2.33
- ABCB7 (ATP binding cassette subfamily B member 7): Log2FC 2.29
- CIAO3 (cytosolic iron-sulfur assembly component 3): Log2FC 2.24
- ATXN10 (ataxin 10): Log2FC 2.15
- UPF1 (UPF1 RNA helicase and ATPase): Log2FC 1.99
- TAF1 (TATA-box binding protein associated factor 1): Log2FC 1.96
- FDX2 (ferredoxin 2): Log2FC 1.92
- HSCB (HscB mitochondrial iron-sulfur cluster cochaperone): Log2FC 1.85
- DHX8 (DEAH-box helicase 8): Log2FC 1.83
- CREBBP (CREB binding lysine acetyltransferase): Log2FC 1.83
- DDX3X (DEAD-box helicase 3 X-linked): Log2FC 1.74
- TAF7 (TATA-box binding protein associated factor 7): Log2FC 1.71
- BRD4 (bromodomain containing 4): Log2FC 1.65
- SNRPF (small nuclear ribonucleoprotein polypeptide F): Log2FC 1.63
- RPLP2 (ribosomal protein lateral stalk subunit P2): Log2FC 1.59
- UPF2 (UPF2 regulator of nonsense mediated mRNA decay): Log2FC 1.59
- AP2S1 (adaptor related protein complex 2 subunit sigma 1): Log2FC 1.58
- ATP6AP1 (ATPase H+ transporting accessory protein 1): Log2FC 1.56
- DNAJC17 (DnaJ heat shock protein family (Hsp40) member C17): Log2FC 1.55
- IPO13 (importin 13): Log2FC 1.53
- NFS1 (NFS1 cysteine desulfurase): Log2FC 1.52
- TTI1 (TELO2 interacting protein 1): Log2FC 1.49
- AQR (aquarius intron-binding spliceosomal factor): Log2FC 1.49
- ATP6V1B2 (ATPase H+ transporting V1 subunit B2): Log2FC 1.47
- RNF113A (ring finger protein 113A): Log2FC 1.47
- TTI2 (TELO2 interacting protein 2): Log2FC 1.45
- SLU7 (spliceosome associated SLU7): Log2FC 1.41
- TAF10 (TATA-box binding protein associated factor 10): Log2FC 1.41
- CDC40 (cell division cycle 40): Log2FC 1.4
- RBM8A (RNA binding motif protein 8A): Log2FC 1.33
- SMG5 (SMG5 nonsense mediated mRNA decay factor): Log2FC 1.32
- MAT2A (methionine adenosyltransferase 2A): Log2FC 1.31
- UPF3B (UPF3B regulator of nonsense mediated mRNA decay): Log2FC 1.3
- EIF4A3 (eukaryotic translation initiation factor 4A3): Log2FC 1.3
- TIMM10 (translocase of inner mitochondrial membrane 10): Log2FC 1.29
- MTPAP (mitochondrial poly(A) polymerase): Log2FC 1.28
- NUBP1 (NUBP iron-sulfur cluster assembly factor 1, cytosolic): Log2FC 1.26
- ISY1 (ISY1 spliceosome associated protein): Log2FC 1.25
- ATP6V0C (ATPase H+ transporting V0 subunit c): Log2FC 1.23
- CIAO1 (cytosolic iron-sulfur assembly component 1): Log2FC 1.22
- ATP6V0B (ATPase H+ transporting V0 subunit b): Log2FC 1.22
- ESS2 (ess-2 spliceosome associated protein): Log2FC 1.22
- PAXBP1 (PAX3 and PAX7 binding protein 1): Log2FC 1.21
- ADAR (adenosine deaminase RNA specific): Log2FC 1.2
- ICE1 (interactor of little elongation complex ELL subunit 1): Log2FC 1.2
- STRADA (STE20 related adaptor alpha): Log2FC 1.19
- TIMM29 (translocase of inner mitochondrial membrane 29): Log2FC 1.19
- XAB2 (XPA binding protein 2): Log2FC 1.19
- TFIP11 (tuftelin interacting protein 11): Log2FC 1.19
- ATP6V0D1 (ATPase H+ transporting V0 subunit d1): Log2FC 1.17
- TAF2 (TATA-box binding protein associated factor 2): Log2FC 1.17
- SNRNP200 (small nuclear ribonucleoprotein U5 subunit 200): Log2FC 1.16
- INTS4 (integrator complex subunit 4): Log2FC 1.15
- PHAX (phosphorylated adaptor for RNA export): Log2FC 1.15
- POLR3K (RNA polymerase III subunit K): Log2FC 1.13
- DHX15 (DEAH-box helicase 15): Log2FC 1.11
- NPIPB6 (nuclear pore complex interacting protein family member B6): Log2FC 1.1
- SMU1 (SMU1 DNA replication regulator and spliceosomal factor): Log2FC 1.1
- ZNF626 (zinc finger protein 626): Log2FC 1.1
- PNPT1 (polyribonucleotide nucleotidyltransferase 1): Log2FC 1.09
- MEPCE (methylphosphate capping enzyme): Log2FC 1.08
- SRSF2 (serine and arginine rich splicing factor 2): Log2FC 1.08
- CATSPERD (catsper channel auxiliary subunit delta): Log2FC 1.07
- SRSF1 (serine and arginine rich splicing factor 1): Log2FC 1.06
- SNRPD3 (small nuclear ribonucleoprotein D3 polypeptide): Log2FC 1.06
- FAM50A (family with sequence similarity 50 member A): Log2FC 1.06
- ATP6V1A (ATPase H+ transporting V1 subunit A): Log2FC 1.02
- TELO2 (telomere maintenance 2): Log2FC 1
- RPLP0 (ribosomal protein lateral stalk subunit P0): Log2FC 1
- GPKOW (G-patch domain and KOW motifs): Log2FC 0.987
- SDE2 (spliceosome associated SDE2): Log2FC 0.98
- RNMT (RNA guanine-7 methyltransferase): Log2FC 0.977
- WDR83 (WD repeat domain 83): Log2FC 0.959
- CMIP (c-Maf inducing protein): Log2FC 0.953
- UBA2 (ubiquitin like modifier activating enzyme 2): Log2FC 0.951
- NBPF10 (NBPF member 10): Log2FC 0.94
- GTF2A1 (general transcription factor IIA subunit 1): Log2FC 0.931
- DBR1 (debranching RNA lariats 1): Log2FC 0.921
- RBM22 (RNA binding motif protein 22): Log2FC 0.92
- DOHH (deoxyhypusine hydroxylase): Log2FC 0.92
- PRPF19 (pre-mRNA processing factor 19): Log2FC 0.909
- SNAPC2 (small nuclear RNA activating complex polypeptide 2): Log2FC 0.868
- DHX35 (DEAH-box helicase 35): Log2FC 0.866
- MAST3 (microtubule associated serine/threonine kinase 3): Log2FC 0.865
- YJU2 (YJU2 splicing factor homolog): Log2FC 0.861
- SAE1 (SUMO1 activating enzyme subunit 1): Log2FC 0.851
- RPS25 (ribosomal protein S25): Log2FC 0.851
- ATP6V1G1 (ATPase H+ transporting V1 subunit G1): Log2FC 0.844
- STRAP (serine/threonine kinase receptor associated protein): Log2FC 0.842
- ATXN7L3 (ataxin 7 like 3): Log2FC 0.836
- AP2M1 (adaptor related protein complex 2 subunit mu 1): Log2FC 0.824
- VIRMA (vir like m6A methyltransferase associated): Log2FC 0.823
- CWC15 (CWC15 spliceosome associated protein): Log2FC 0.817
- LSM5 (LSM5 homolog, U6 small nuclear RNA and mRNA degradation associated): Log2FC 0.805
- GTF3C1 (general transcription factor IIIC subunit 1): Log2FC 0.783
- SMG7 (SMG7 nonsense mediated mRNA decay factor): Log2FC 0.781
- SLC26A5 (solute carrier family 26 member 5): Log2FC 0.768
- PRMT1 (protein arginine methyltransferase 1): Log2FC 0.762
- CERS1 (ceramide synthase 1): Log2FC 0.761
- ISY1-RAB43 (ISY1-RAB43 readthrough): Log2FC 0.761
- SUMO2 (small ubiquitin like modifier 2): Log2FC 0.751
- DDX23 (DEAD-box helicase 23): Log2FC 0.723
- CACTIN (cactin, spliceosome C complex subunit): Log2FC 0.723
- KNL1 (kinetochore scaffold 1): Log2FC 0.707
- CTNNB1 (catenin beta 1): Log2FC 0.705
- MET (MET proto-oncogene, receptor tyrosine kinase): Log2FC 0.687
- ALDOA (aldolase, fructose-bisphosphate A): Log2FC 0.685
- RBM39 (RNA binding motif protein 39): Log2FC 0.684
- SNRNP70 (small nuclear ribonucleoprotein U1 subunit 70): Log2FC 0.673
- DDX41 (DEAD-box helicase 41): Log2FC 0.664
- CYP7B1 (cytochrome P450 family 7 subfamily B member 1): Log2FC 0.66
- TAF4 (TATA-box binding protein associated factor 4): Log2FC 0.651
- PLRG1 (pleiotropic regulator 1): Log2FC 0.647
- SGF29 (SAGA complex associated factor 29): Log2FC 0.644
- PPP2R5C (protein phosphatase 2 regulatory subunit B'gamma): Log2FC 0.636
- EZR (ezrin): Log2FC 0.626
- TRIM64 (tripartite motif containing 64): Log2FC 0.607
- RACK1 (receptor for activated C kinase 1): Log2FC 0.604
- NR2C2AP (nuclear receptor 2C2 associated protein): Log2FC 0.583
- EXOSC6 (exosome component 6): Log2FC 0.552
- CYP4F8 (cytochrome P450 family 4 subfamily F member 8): Log2FC 0.518

Cells: HCT 116 (Colorectal Cancer Cell Line)
Setup: Timecourse, 10 Days
Phenotype: regulation of Nonsense-mediated decay (NMD)
